Set: CB-87-RB49_1uM
Species: Homo sapiens
Database: Harmonizome dataset NIBR DRUG-seq U2OS MoA Box Gene Expression Profiles
Description: Dose=1uM, MK-0429, Integrin alpha-V/beta-3 antagonist, Integrin alpha-V/beta-5 antagonist targeting ITGAV, ITGB3, ITGB5 (Novartis, 9853559)
Link: https://pubchem.ncbi.nlm.nih.gov/compound/9853559
Set type: drug perturbation
Association: gene-drug perturbation associations by differential expression of gene following drug perturbation
Measurement: gene expression by RNA-seq

Increased expression (22):
GNG5, TRMT112, EIF3F, CST3, COX4I1, MYL2, ALDH7A1, CDC20, SNRPA, CTSD, LSR, HMGA1, RNF145, LAS1L, CD70, IMPDH1, RAET1L, PRAF2, DDIT4, COX6B1, RPS18, DCTD

Decreased expression (38):
CLPTM1L, PMEPA1, EIF3I, TPM1, MRPL14, CMSS1, JPT1, RBP1, SDC2, ANXA2, SFXN5, RPAP1, C5orf46, DNAJB2, TMA7, CALM2, ANAPC11, CCT6A, SERINC3, TSPAN3, MYEOV, NME1-NME2, WBP1L, PSMA1, TUBA1B,
AMIGO2, SCX, WNT5B, LAPTM4B, RPN2, AP1M2, SEC61B, CHCHD2, NCK2, XAGE1A, PXDN, PDHX, SCAF1
